Organism: Homo sapiens
Source: Enrichr library Table Mining of CRISPR Studies
Set type: hits from tables of published CRISPR screens

Genes (29):
ANXA2P2, ANXA2P3, BRAFP1, CHIAP2, CKS1BP7, CYP4Z2P, DUXAP10, DUXAP8, E2F3P1, FTH1P3, GBA1LP, HK2P1, HMGA1P6, HMGA1P7, INTS6P1, LGMNP1, MYLKP1, NDUFV2P1, PDIA3P1, PGK1P2, PMS2P2, PTENP1, PTTG3P, RACGAP1P1, SUMO1P3,
TPTE2P1, TUSC2P1, UBE2CP3, YBX3P1

Gene list: Widely participate pseudogenes pathogenesis different, PMC6993246 (Table1)
Study: PMC6993246
